Organism: Homo sapiens
Source: CM4AI KOLF21J CRISPRi Gene Perturbation Atlas, Harmonizome

Up-regulated genes (318):
A4GALT, ACMSD, ACP3, ADGRD2, ADGRF3, ALOX15, AOPEP, AP1B1, ARC, ARFRP1, ARHGAP44, ARHGEF2, ARHGEF25, ARL6, ARMCX6, ARRDC2, ATP10B, ATP10D, ATP1A1, ATP6V1G2, ATP8B4, BBC3, BBS12, BCAR1, BCKDK,
BCL2L10, BCL3, BEST1, BMERB1, BRINP2, BTBD1, C11orf86, C12orf42, C13orf46, C19orf84, C1R, C2, C2orf15, C3orf62, CA13, CA4, CACYBP, CALCOCO1, CAMKK2, CAPN11, CAPZB, CASKIN2, CCDC158, CCDC160, CCDC6,
CCDC78, CCNB3, CCNK, CD37, CD48, CDC42EP1, CDH20, CDK2, CEP19, CERCAM, CES3, CFAP210, CFAP52, CFAP90, CFD, CHMP6, CHRNB4, CNEP1R1, COL20A1, COLEC10, CPA2, CPVL, CRIP2, CRYL1, CSF1,
CTDSP1, DAND5, DCAF12L2, DCLK3, DES, DGCR6, DHRS2, DNAAF11, DNAH10, DNAH2, DNAI4, DNER, DRC1, ELAVL2, FAH, FAM227A, FAM3D, FAM47E, FANCD2OS, FASTKD3, FAT4, FBLL1, FBLN2, FBXL22, FBXO39,
FBXO4, FBXW10, FER1L6, FIMP1, FKBP2, FLI1, FLNA, FMO5, FOXI3, FOXO6, FRAT2, FRG1, FRMPD2, FSCN3, FUCA1, GAD1, GALE, GARIN2, GATA4, GDF3, GNB1, GNB3, GPR183, H2AC21, H2AC7,
H2BC14, H2BC21, HCLS1, HGH1, HIVEP1, HLA-DOA, HPCA, HSPB8, HTR1E, IFI16, IGF2, IGFBP5, IKBKE, IL17REL, IMPG2, JOSD2, KCNE1, KCNH5, KCNJ11, KEL, KIRREL2, KLHL10, KLK8, KRABD3, LAMA4,
LIME1, LIPG, LOC114841035, LPAR4, LRPAP1, LRRC36, LRRIQ3, LTBR, MAFF, MAGED4, MAMSTR, MAP3K6, MASP1, MBOAT4, MCTS1, MLXIP, MMP26, MPZL3, MTM1, MTURN, MYH2, MYO1A, MYOM1, NALCN, NANOS1,
NBPF14, NDST1, NECAB2, NFKB2, NICN1, NPAS3, NR4A1, NRG2, OPRL1, OSBPL7, OSTM1, OVOL1, OXT, PADI2, PANX2, PAQR9, PBX4, PCDHB13, PCDHGA7, PCGF3, PCSK4, PDCL2, PDZD7, PFDN1, PIGO,
PIK3C2G, PKNOX2, PLA2G3, PLAGL1, PLCB2, PLLP, PNPLA5, PODN, POPDC3, POU3F4, PPM1G, PPP1R3C, PPP1R3D, PPP2R2B, PRB4, PRICKLE3, PRKCD, PROSER3, PRTN3, PSPN, PTPRB, PTPRN, RADX, RAG2, RAMP1,
RASL11A, RDH5, REXO5, RHBDL2, RHPN1, RILPL2, RIPOR1, RMDN2, RND1, RPL32, RSPRY1, SCARF2, SCUBE3, SCX, SEC24A, SEMA7A, SERTAD1, SETDB2, SH2D5, SHC2, SHLD1, SHOX, SLC10A4, SLC1A2, SLC24A5,
SLC26A5, SLC51A, SLC6A9, SLC7A7, SLC9A9, SNX21, SNX22, SNX31, SOX15, SPATA31G1, SPDYE10, SPESP1, SSC5D, ST8SIA2, SYNC, TAMALIN, TENT5C, TFF3, TGM3, THSD1, TIGD2, TMEFF2, TMEM151A, TMEM175, TMEM185B,
TMEM81, TOX2, TP53INP2, TRAPPC11, TRPC3, TRPV2, TRPV6, TSLP, TSSC4, TTC21A, TTLL11, TUBE1, UBAP1L, URI1, USP27X, USP35, VASH1, VPS37D, WDR5B, WIF1, XK, XPNPEP3, ZCCHC18, ZCWPW1, ZFP69,
ZFP69B, ZNF138, ZNF157, ZNF181, ZNF304, ZNF420, ZNF436, ZNF470, ZNF492, ZNF513, ZNF582, ZNF614, ZNF628, ZNF691, ZNF774, ZNF792, ZNF891, ZYX

Silenced gene: OXA1L
